Gene set: CRCGN014_HEPG2_3H:H15
Species: Homo sapiens
Database: Harmonizome dataset Carcinogenome Chemical Perturbation Carcinogenicity Signatures
Description: bisphenol-a 39.6 um perturbation at 3 h in HEPG2 (Carcinogenome)
Set type: small molecule perturbation
Association: gene-small molecule perturbation associations by differential expression of gene following small molecule perturbation
Measurement: gene expression by L1000 assay

Increased expression (257):
BACE2, ABCC5, EPHB2, MLLT11, GNAI1, PEX11A, CYCS, JADE2, SYNGAP1, ABHD6, GPATCH8, SIRT3, CYB561, DIPK1A, MXRA7, ETS1, PRKCH, SLC37A4, STXBP1, RRS1, MCUR1, GZMM, DDIT4, TRPM2, LPAR2,
DMBT1, OPRK1, DEFA6, SLC2A5, DCTN4, AP3S2, FBXO31, HLA-DMA, KIT, HTR1A, LCN2, APIP, PPP1R16B, GPA33, GPD1L, GATA2, EVL, KRT20, AOC1, B3GNT3, PTTG1IP, GH1, PLA2G2A, CDX1, PIGP,
MRPL15, MTERF3, CSTPP1, UNC119B, MFAP4, GNA15, KCNA5, CCL4, FHIP2B, NOX1, STUM, SHISAL1, INF2, SORBS3, PHOX2A, TRAPPC10, CRKL, NKX3-2, AKT1, CRTAP, NDUFA6, CKB, DEFA5, MED9, IPO7,
LBP, GPRC5A, GATA1, TRAPPC4, CALY, ZNF195, BTG2, GAL3ST1, CLCA1, NT5M, POM121, TIMM10B, NGRN, MISP, CLIP3, CDX2, SEMA3B, FABP1, TPSG1, CCP110, GNAZ, IFITM1, SLC35A3, TIGAR, FIS1,
ACVRL1, OLFM4, LAX1, BTK, ASS1, CD177, FANCF, RPP38, GARRE1, ZDHHC3, SQOR, HOXB1, NANOS2, PLS1, LSM1, IL16, SLC41A3, CSH2, SPOCK2, MLH1, TGM4, MEX3C, PRRX2, RCVRN, UBE2N,
IKZF1, STAB1, WSB2, SRGN, REG1A, CAPRIN1, SLC6A7, FGFBP1, FXYD5, KLRG1, HERC1, RSPH6A, SH2D2A, ATP5PF, ZXDC, CSHL1, ZFAND1, LOC128966597, TMEM50B, TMPRSS2, SARS2, LRRK1, USH1C, NRL, SERPINB9,
MINDY3, TMEM41B, LGALS14, CCL24, SMAD7, RNF113A, GCNT3, RNF11, RIC8A, PTDSS2, PACS2, DAGLA, ADO, HIGD1A, ATP5MC3, BDKRB1, SLCO2B1, DGKQ, MN1, MTERF4, MBOAT2, PRX, APOBEC3C, CD8A, NUDT4,
UPK3A, AXL, BRF1, CORO1A, L1TD1, C1QB, RTCA, ZG16, FCGBP, HAND1, TGFBR2, FN3KRP, EPM2AIP1, NPY, FEZ2, GRM2, RWDD3, PODNL1, PGP, EPS8L3, GNB3, NDUFS3, STMN2, CD24, MROH7,
P2RY2, DND1, TRAF3, LIMD1, RUNX3, PLEKHG6, TRIM52, SLC66A3, CCKAR, PIK3C2A, CXCR3, CCDC87, CRYGC, DCP1A, PITPNM1, DNMT1, RTCB, C1QA, FSTL3, YJU2, HOXB13, PDE9A, EEF1AKMT4-ECE2, PMS2, RBM4B,
PYGM, KBTBD11, SIDT1, CACNA1B, XPO7, LHX5, MCAT, PPP2R5C, CDK19, MPHOSPH8, VIL1, HEYL, COX7A2, ACOT11, DYNC2I1, TMCC1, ADRB3, TOMM22, CEACAM7, PARP11, GRK5, PPWD1, FAT4, HBZ, KCNQ1,
NACAD, SPINK4, OLFM1, YIPF5, FNBP1L, S1PR4, PYDC1

Decreased expression (314):
SLC25A13, IARS2, MAPK13, PGM1, PECR, TLR4, YTHDF1, MAP4K4, SLC7A5, EGF, KIFBP, BDH1, BPHL, AZGP1, EIF2D, PIH1D1, DHX29, GSK3B, MTHFD2L, PRDM13, MSTN, WRAP73, TBC1D31, RNF167, F13B,
PGR, RBM15, IARS1, FETUB, COG2, TGFB3, TMEM254, CABYR, SUV39H2, SMAD5, PRRC1, TCHH, UGT2B10, ATP8B4, TDO2, CDC73, CENPT, TRAK2, GATA4, UBA1, PLA2G12A, INTS7, SLC22A1, CENPQ, RAB5C,
AP1AR, DNALI1, PIPOX, PRKAA2, TBC1D10B, NAA15, SLC47A1, ASCC3, FNDC3B, NBPF10, AASS, EIF3B, NECTIN2, HERC5, MAP2K1, HOXC10, CYP2C8, PSRC1, DUSP14, OTC, EIF4G3, ANXA10, SLC17A2, METTL25B, WWC2,
TGDS, PPFIBP1, AKR1D1, ALDH18A1, UGT2A1, WDR6, SALL1, RNPEP, CYP3A7-CYP3A51P, PON1, ADH1A, CTDNEP1, EMX2, LRRC17, SNX16, NRIP1, SLC35F2, DKK4, GPR85, SLC17A4, CCL7, GALNT15, GRIA3, PPIP5K1, CYFIP1,
TEAD1, SLC38A2, HAL, NDUFAF7, SGSH, PIK3C2G, DSG2, CCNL2, RGS19, GK, WLS, MMUT, PLS3, UGT2B4, LCE2B, DTWD1, PDZRN3, KCNJ8, CDH9, YARS1, CPEB3, RAPGEF4, MTARC2, POLR3G, SMPDL3A,
CYP7A1, GUCY1B1, LARP4, EEA1, AFM, ECI2, CFHR3, RECQL, TRPV2, FBXO5, UBE3C, IL26, MCUB, ETFDH, CCNDBP1, PLGLB2, ITGA1, CDSN, HOXB3, ANGPTL3, HNMT, KLHDC8A, ZNF234, APOF, RPE65,
PARK7, CLCN5, TIPRL, GALR1, DXO, ZNF225, NDP, F2RL2, RNF32, ANKRD44, ARRB2, DPYS, IQCC, PAH, ONECUT1, DNAI7, SMG1, AKR1C4, DDX43, NBPF3, SLC6A1, KDM5C, CMTR1, HEY2, SLC16A7,
POLR1F, MAGEA11, SMC5, RGN, FOXL2, TUFT1, GAN, RNLS, INHBE, HAO1, CDO1, DCAF17, UBE2W, GPATCH2L, DAZL, PARG, EPHA7, PSMD3, DNAJC3, ZNF512B, NUP62CL, SLC43A1, TAF13, GSAP, NLRP4,
HABP2, DHX15, TRIM49B, MROH9, COL4A5, PLCB1, CAPZB, CILP, ECHDC2, CPNE2, DSCC1, BRINP2, DYRK3, ANO3, RASGRP3, USP9X, SERPINA7, POLI, CYP19A1, CLPTM1, PLG, FAM111A, SPDEF, BHMT, SLC25A2,
PPP4C, PPP1R3A, MTHFD1, EIF2S1, CENPI, XPO1, SSBP2, NBPF19, THAP9, PLK4, SNTB1, PROX1, IP6K1, E2F8, GPR176, GASK1B, TAF1B, RNF40, FXR2, KDM6A, CYP27A1, PRKAB2, LTA, CNNM3, EXOSC10,
EHD4, TMED9, SCGB2A2, IRS1, FST, ZNF559-ZNF177, LIMS1, G6PC1, MAP3K1, ARHGAP26, SERPIND1, ABCB4, TRMT11, IFT46, CEP76, HEY1, RPGRIP1L, CHMP1A, CFAP43, MCCC2, WDR41, TAF15, SERPINB7, CXCL5, SPACA1,
MBL2, VLDLR, HSPA4L, LAMP2, TMBIM6, GLRB, ZNF471, GAD1, IL9, DGKB, CDKAL1, SPATA6, SORT1, HOXB2, TAF1A, AHCTF1, SF3B1, DLX2, PBRM1, PON3, TNPO1, ADAMTS3, SLC2A2, SMARCA1, HSD11B1,
WDHD1, PDGFC, DNAI4, VSIG2, HAO2, CCL27, TBC1D3G, UBE2D3, TANC2, APBB2, P2RY1, FLNA, SOX5, GYS2
